# GSK3B

Organism: Homo sapiens
Source: Harmonizome dataset LINCS L1000 CMAP CRISPR Knockout Consensus Signatures
Set type: gene perturbation
Association: gene-gene associations by differential expression of gene A following perturbation of gene B
Measurement: gene expression by L1000 assay

glycogen synthase kinase 3 beta. The protein encoded by this gene is a serine-threonine kinase, belonging to the glycogen synthase kinase subfamily. It is involved in energy metabolism, neuronal cell development, and body pattern formation. Polymorphisms in this gene have been implicated in modifying risk of Parkinson disease, and studies in mice show that overexpression of this gene may be relevant to the pathogenesis of Alzheimer disease. Alternatively spliced transcript variants encoding different isoforms have been found for this gene.[provided by RefSeq, Sep 2009] (NCBI Entrez Gene Database, 2932)

Increased expression (249):
CA2, SLC38A1, HMOX1, GAB2, PCNA, HSPA4L, HOPX, SPINK1, BAG2, PMAIP1, TCTA, XIC, DSE, MRPS30, JMJD6, PTK2, TUBA4A, GOLT1B, MIR22HG, TCF4, IL1R2, SLC31A2, SLC39A14, SPP1, TMEM45A,
DNAJA3, ASNS, EIF1AX, TASOR2, ATP6V1C1, CHN1, CYB5A, RNASE1, CHORDC1, MAN2A1, SERPINB2, ENPP2, H1-2, GOLM1, ABHD3, CCN3, ID2, GARS1, IDH3A, DDA1, ADIPOR2, TMEM70, GSTP1, UCHL1, EGLN1,
MLLT11, BRD4, SPINK5, SLC16A1, MTX2, SPRR2B, TENT5A, SLC35G2, RAB9A, RGCC, CHMP5, PCDH17, GATM, SLC30A1, TNFAIP6, CCNC, SPRR1B, PFN2, CLTB, SULT1C2, AMDHD2, TFRC, KRT6A, RGS13, PDGFD,
RRAGD, KRT16, DSG1, RGS5, LRRFIP1, NIT1, PRPF3, PKP2, MYC, PHACTR2, GADD45A, CCL2, PDHX, MRPL13, CXCL13, ATP6V1D, NXT2, RFTN1, ADM, MAGEA3, KDM6A, ZNRD2, SMPDL3A, LY96, CNOT7,
CLU, ZNF395, SPATS2L, S100A2, SST, SELENOP, AKR1B10, FGFR1, SLC19A2, HSPA2, GRPEL1, BMP2, GCLM, EGLN3, LYRM2, CD55, PERP, HSPE1, PELO, YBX3, MAEA, STIP1, CA12, MAPK6, TMEM176B,
MRPL18, DNAJA1, H2BC12, HSPA1A, TCP1, PLS3, HSPA9, RELB, SLC35D1, TMEM126B, HLX, KRT6B, KLK5, PRSS23, TIGAR, NDUFAF4, DPP8, POLDIP2, GAREM1, KCTD9, SPRR1A, YIPF6, RABGGTB, CST6, KCTD5,
SNX13, FOXD1, EXOSC4, SNRPB, RBM47, MOB4, TYMS, LY6D, KRT1, PAK1, NRBF2, RAB38, SENP6, AKAP17A, KLF4, GULP1, DEF8, STK26, RRAGA, DNAJB2, CPD, RCHY1, CYC1, MPC1, KRAS,
MXI1, SERPINB7, RNF6, PPFIA1, MAGEA4, SERPINH1, NAA15, CDKN1A, SNX7, ELOC, GNAI1, IL32, NDUFB6, PHB1, KRT14, CITED2, SHC1, TENT4A, MOSPD1, LORICRIN, PANX1, GAS6, GTF2A2, COXFA4L2, ETS2,
TCF12, IL13RA2, CFH, SOCS1, CXCL2, PDCD10, GLA, TAGLN2, DNAJB6, SLC2A1, BTG3, SSBP2, KLK7, EOLA2, MRPS12, ZC3H15, AP3S1, HSPB8, CLDND1, DLG1, KRT17, IFNGR1, PPP2CB, TIPARP, GBA1LP,
RNF115, TNFRSF10B, MT1M, ARL14, OSER1, SGK1, CERS2, GOT1, MAP1LC3B, MED17, EOLA1, GLRX2, GCG, ARL5A, TRIB3, NCK1, SAR1B, CASP7, SCARB1, ZNF281, SPAG9, SH3BP4, SPRED2, GSTA1

Decreased expression (250):
RPS4Y1, BAMBI, MMP7, PBX1, SORBS1, COG7, PRUNE2, TFF1, SRPX, ADD3, SCUBE2, KRT19, TAPBP, KDM5D, SRGN, NEDD9, PCP4, SRC, IFITM1, WFDC1, ZW10, SORBS2, KRT7, COLEC12, LMNB1,
TACSTD2, DNAJC12, PTGER4, NTRK2, FHL1, MLPH, OLFM1, GNAS, LPAR6, MGP, EPCAM, CASP10, THBS1, NAV2, ZFP36L2, LXN, SYNM, TFPI2, OLFM4, CDH1, ACTG2, CDKN1B, SFRP1, MAL, ELF3,
LGALS13, RNF144A, ATP9A, IL2RG, GUSB, SVIL, EIF1AY, CHRDL1, BPHL, ERAP2, CSGALNACT1, SERPINB6, DHTKD1, LGR5, SPINT2, HCLS1, SPOCK1, TXNIP, PDLIM3, FAM171A1, EFEMP1, BNIP3L, PRKCA, NID2, PTP4A2,
A2M, PIK3R1, EIF5A, CXCL12, LEPR, MYH10, GSTM3, TRIB2, CLDN3, TADA2A, ZFP36L1, MAP3K5, ABCF1, NR2F1, ERP29, PLAT, IFI6, VCAN, NELL2, DLK1, ARFGAP3, RHOBTB1, RARRES1, SMARCD2, CPS1,
STK38, STON1, COL4A6, IGFBP4, KLK3, CAMK2N1, PTPRN2, C7, CNN1, NEBL, CELSR2, RCAN1, RGS10, C2CD5, ANXA6, BUB3, MDK, LRRN3, BHLHE41, CD2, ID4, CD96, RAB22A, PCSK1, BCL11B,
PADI2, KLF11, SLC47A1, AKR7A2, BIRC5, SDC1, SRRM1, IGF1, HMGN4, DEPTOR, LCN2, CCNF, NPR3, FBP1, MAN1C1, MSRB2, PDZRN3, GREB1, PSMB9, CYBA, NEFH, PCYOX1L, BMP7, PDIA3, PGD,
SNHG32, LMO3, LDLRAP1, TARBP1, SORD, ALDH9A1, ASRGL1, TKTL1, SPDEF, CXCL1, SORL1, HSD17B8, AGTR1, ADGRG6, TAF15, ANOS1, DES, PDE4D, PENK, PPBP, RTN2, MTARC1, DIPK1A, COL6A3, EIF4B,
LTA4H, MAP2K6, BRD3, CHST15, PTCH1, KYNU, OPHN1, NFIB, NQO2, RPS6KA1, ACP2, KLK2, YKT6, HMGN2, GNAL, LBR, ELOVL6, FOXA1, SALL2, DMBT1, PITPNC1, FOLH1B, NTS, ALCAM, DPEP1,
PDGFRA, TGFBR3, CDCA4, TTC19, SYNE2, VNN1, SNX6, NVL, DDX11, DDAH2, HADHA, PPP2R5A, ASH2L, LEFTY1, NUCKS1, NRCAM, TRMT5, DLGAP5, CASP1, LY75, RELN, SERPINB9, PSME1, GABRP, CTSZ,
BTN3A1, SLCO1B3, ARMCX6, EPHB4, G3BP2, MDC1, ACP3, TFPI, HNRNPH1, RIPK4, HEY1, CAND1, ALDH1A3, RNF43, CALB1, PPM1H, RAD23B, F2R, RCBTB2, MAOA, LGALS1, ARID4A, ST6GALNAC2, CUTA, HTRA1

Link: https://ncbi.nlm.nih.gov/gene/2932
